CRCGN010_HEPG2_24H:A16
Homo sapiens, Harmonizome dataset Carcinogenome Chemical Perturbation Carcinogenicity Signatures

hexachlorobenzene 0.25 um perturbation at 24 h in HEPG2 (Carcinogenome)

Set type: small molecule perturbation
Association: gene-small molecule perturbation associations by differential expression of gene following small molecule perturbation
Measurement: gene expression by L1000 assay

Increased expression (38):
P4HTM, PRR15L, DENND2D, UBQLN2, C2CD2, PMM2, PLSCR1, AXIN1, MEST, NUCB2, ADGRG1, IKBKE, SFTPB, JADE2, CCL2, CYCS, TESK1, PACSIN3, HSPA8, TENT4A, ZNF589, NLRP4, PLSCR3, GORASP2, HLA-DRA,
PRPS2, MMP2, TMEM94, SLC39A14, PSMB8, KAT6B, NOSIP, ZWINT, OXCT1, CYP11B1, RCC1L, ZMYM3, CIAO3

Decreased expression (37):
- LDHD (lactate dehydrogenase D)
- ST6GALNAC2 (ST6 N-acetylgalactosaminide alpha-2,6-sialyltransferase 2)
- ABL1 (ABL proto-oncogene 1, non-receptor tyrosine kinase)
- SCAND1 (SCAN domain containing 1)
- OXA1L (OXA1L mitochondrial inner membrane insertase)
- FBXL12 (F-box and leucine rich repeat protein 12)
- WASHC4 (WASH complex subunit 4)
- PKIG (cAMP-dependent protein kinase inhibitor gamma)
- GDF15 (growth differentiation factor 15)
- SOAT2 (sterol O-acyltransferase 2)
- HEATR1 (HEAT repeat containing 1)
- LSM5 (LSM5 homolog, U6 small nuclear RNA and mRNA degradation associated)
- OSR2 (odd-skipped related transciption factor 2)
- CCNH (cyclin H)
- APOBEC3F (apolipoprotein B mRNA editing enzyme catalytic subunit 3F)
- FUT5 (fucosyltransferase 5)
- SLC6A11 (solute carrier family 6 member 11)
- DHRS7 (dehydrogenase/reductase 7)
- UFM1 (ubiquitin fold modifier 1)
- CYP2W1 (cytochrome P450 family 2 subfamily W member 1)
- LSM6 (LSM6 homolog, U6 small nuclear RNA and mRNA degradation associated)
- MAG (myelin associated glycoprotein)
- SLC50A1 (solute carrier family 50 member 1)
- CERS1 (ceramide synthase 1)
- TCFL5 (transcription factor like 5)
- MKLN1 (muskelin 1)
- GNG7 (G protein subunit gamma 7)
- NRIP1 (nuclear receptor interacting protein 1)
- NPY (neuropeptide Y)
- SCT (secretin)
- MATN4 (matrilin 4)
- CYP2R1 (cytochrome P450 family 2 subfamily R member 1)
- CDC42 (cell division cycle 42)
- TGM1 (transglutaminase 1)
- BACH2 (BACH transcriptional regulator 2)
- P2RX1 (purinergic receptor P2X 1)
- SNX2 (sorting nexin 2)
